Gene set: LJP005 BT20 3H-GSK-1059615-1.11
Species: Homo sapiens
Database: Enrichr library LINCS L1000 Chem Pert
Set type: genes differentially expressed after treatment with a drug or compound
Resource: https://clue.io/

Up-regulated or higher (30):
APOD, AQP9, CAV1, CCL20, CEBPD, COL1A1, CP, CRIP2, CYP1B1, DEPP1, ERBB3, FN1, FOLR1, GAS1, GPNMB, H2BC5, HSD17B11, IGFBP1, KLF4, MAN1A1, MMP3, PLAGL1, PLD3, SERPINA3, SLC5A6,
SOD2, STEAP1, TNFAIP6, TNFSF10, VAV3

Down-regulated or lower (18):
JMJD6, SLPI, MAFF, MAT2A, TPD52, TM4SF1, LDLR, C1orf116, PNP, IER2, CD24, DNAJB1, PHLDA2, HBEGF, PHLDA1, FOSL1, MTCL1, PIK3C2B
